Set: influenza A_mouse_spleen, 3 days post-infection_GSE57454_microbe:320
Species: Mus musculus
Database: Enrichr library Microbe Perturbations from GEO
Study: GSE57454
Set type: genes differentially expressed after infection
Resource: http://www.ncbi.nlm.nih.gov/geo/

Up-regulated or higher (305):
Erg28 Zfas1 Micos13 2610524H06Rik A530040E14Rik Ahcyl2 AI607873 Aif1 Alox5ap Anxa1 Anxa2 Asprv1 Atp5mg Atp5mk Atp6v1f AW112010 Basp1 BC094916 BC147527 Bcap29 Bod1 Bola2 Bst2 C5ar1 Cadm1
Camp Cap1 Ccl3 Cd300lf Cd3e Cd63 Cd68 Cd69 Cd86 Cdk5rap1 Cfl1 Chil3 Chmp4b Churc1 Cirbp Cks2 Clec4d Clec4e Clec7a Cmc1 Cops9 Cox7b Coxfa4 Csf3r Csprs
Ctla2a Ctsd Cxcl2 Cxcr2 Cxcr4 Cybb Dbi Ddit4 Ddx21 Ddx60 Dtx3l Dusp1 Egln2 Egr1 Eif1 Eif2ak2 Eny2 Epsti1 Etfa Etfb Fam53c Fbl Fcer1g Ftl1 Fxyd5
Gbp11 Gbp2 Gbp4 Gbp6 Gbp7 Gbp9 Gdap10 Glrx Gm13363 Gvin2 Gm4832 Gm5177 Cstdc4 Gm614 Gm6195 Gm6682 H2-T25 Gm7609 Gvin-ps3 Lilrb4b Gpr171 Gpr65 Gramd2b Grn Gsr
Gstp1 Gvin1 Gzma Gzmb H2-Q6 H2-Q7 H2-T10 H2-T23 H2-T24 H2-T22 H4c1 H4c14 H4c16 H4c2 H4c3 H4c4 H4c9 Hcst Herc6 Hmox1 Hnrnpd Hp Ifit3b Id2 Ier3
Ifi203 Ifi27l2a Ifi35 Ifi47 Ifih1 Ifit1 Ifit2 Ifit3 Ifitm1 Ifitm2 Ifitm3 Il1b Il1r2 Il2rb IL1F9 Impact Irf7 Irf9 Irgm1 Irgm2 Isg15 Isg20 Kbtbd11 Lcn2 Lgals1
Lgals3bp Lgals9 Lilrb4a Lmnb1 LOC100038947 Lrg1 Lsm6 Ltf Ly6c1 Ly6a Lyar Maff Max Mcemp1 Mir682 Mir692-1 Mitd1 Mix23 Mmp8 Ifi211 Mpeg1 Mpo Mrpl30 Mrps28 Ms4a4c
Ms4a6b Msrb1 Myc Nampt Ndufa1 Ndufa5 Ndufs6 Nfil3 Nfkbia Ngp Nhp2 Nme2 Nmi Nop58 Npc2 Nr4a1 Nucks1 Oas1a Oas2 Oas3 Oasl2 P2ry10 Pa2g4 Pabpc1 Parp14
Pf4 Pfdn2 Pgk1 Pglyrp1 Phf11a Plac8 Plaur Plk2 Plk4 Ppa1 Ppbp Prdx1 Psma2 Psma6 Psma7 Psmb8 Psmb9 Psme1 Psme2 Ptp4a1 Ptpn22 Ifi213 Rab27a Rab8b Rbm3
Retnlg Rigi Rnf213 Romo1 Rpa3 Rpl34-ps1 Rpl36 Rpl39 Rpl41 Rplp1 Rps10 Rps18 Rps19 Rps27l Rs5-8s1 Rsad2 Rsu1 Rtp4 Runx3 S100a11 S100a6 S100a8 S100a9 Sdhb Sec61b
Selenow Sesn1 Sf3a2 Sik1 Sinhcaf Slc25a4 Slc38a2 Slc40a1 Slc7a5 Slfn1 Slfn2 Slfn4 Slpi Snora5c Snord49b Snord57 Snord82 Snrpd1 Snrpe Srgn Stat1 Stmn1 Tgfbi Tgif1 Tgtp1
Timm17a Tipin Tlr7 Tmbim4 Tnfaip3 Tnfrsf12a Tnfrsf18 Tor3a Trafd1 Trib1 Trim25 Trim30a Trim30b Trim30d Trim56 Tuba1b Tuba1c Tubb2a Txn1 Tyrobp Use1 Usp18 Vcam1 Wfdc17 Wfdc21
Xaf1 Xcl1 Zbp1 Zfp36l2 Zfp52

Down-regulated or lower (295):
Tug1, Slc4a1, 9430025C20Rik, Pde7a, Gpcpd1, Cmah, Arhgef3, Ptprj, Nckap1l, Far1, Ppp4r1, Dnajc7, Dynlt1a, Serpinb1a, Sgms1, Slc9a7, Ddx46, Stap1, Zfp59, AI504432, Rsl1, Hhex, Sft2d1, Rsrc2, Csnk2a1,
Ddx17, Klf2, Kmt2a, Dock11, Sec61g, Macf1, Insyn2b, Rab24, Malt1, Tlr1, Cd180, Csnk1g3, Hdac9, Ikzf3, Kmt2c, Rbm39, Xist, Nipbl, Me2, Xkrx, Araf, Ddx5, Eif4a2, Xpo7, Stag1,
Gpx1, Cd55, Smap2, S100a10, Ccm2, Ahsp, H3f3a, Pisd-ps3, Eml4, Ca2, Map3k1, Cnot1, Dhx16, Phxr4, Zfc3h1, Srsf5, Wdr26, Rnase6, Gimap8, Hsp90b1, Ptpn6, Brwd1, B3gnt5, Cert1, Pax5,
S1pr1, Septin11, H2-Ob, H3f5, Dynll1, Zmym5, Atp6v0a1, Atf7ip, Cd53, Sike1, Snord3b4, Dhx15, Glcci1, 6330407A03Rik, H60b, Sfpq, Epc1, Ubn2, Tmsb4x, Itsn2, Dgka, Ogt, Cd36, Clec2i, Pcmtd1,
Gpr18, Rsrp1, Tasor, Tmod3, Ms4a1, LOC433053, Wnk1, Add3, H1f2, Slc25a37, Snora31, Pum2, Fcrla, Pgap1, Chd2, Hemgn, Hnrnpa2b1, Serinc3, Snx2, Snca, Klhl24, Slamf6, Ppp3ca, Sbno1, Cd19,
Cblb, Bcl6, Pten, Hba-a1, Ythdf3, Zfp831, Dmtf1, Rbm5, Cox7a2l, Tfrc, Parp8, Fcer2a, Ifi27, Upf2, Siglecg, Samtor, Ltap1, Papola, Hnrnpu, Pnisr, Cct8, Mbnl1, Ctse, Clk1, Hsph1,
Itga4, Kmo, Prpf4b, Insig2, Fchsd2, Cdk13, Tial1, Hbb-b1, Cbfb, Washc4, Tbrg3, Ikzf1, Cd79b, Sf3b1, Tm9sf3, Ergic2, Casd1, 9530009G21Rik, Lbh, Snora30, Setd2, Prpf38b, Zfp207, Zfr, Kdm5a,
Cpsf6, Dock10, Pnn, Cd2, Tmem131, D130062J21Rik, Arpc5l, Slc12a6, Atp6v0b, Ripor2, Cd38, Arhgap15, Btla, Igkv6-23, Snapc3, Irag2, Foxp1, Zfp87, Cbl, Esyt2, Kcnj13, Zmym2, Cd24a, Angptl1, Ctsh,
Cltc, Ltb, Lyn, Myadm, Ube2d2a, Iglc3, Cd37, Jarid2, Bpgm, Tec, Rb1, Smg1, Arhgdib, Stip1, Mdm4, Fcmr, Gimap6, Ddx6, Nxf1, Gm10825, Ap3b1, Msn, Tgfbr1, Creb1, Mettl3,
Arhgap4, Luc7l2, Prdx2, Oga, Mcoln1, Syk, Map4k1, Zc3h11a, Rock2, Snord14e, Dmxl1, Gypa, Ncoa3, Spop, Luc7l3, Fryl, Erdr1x, Atrx, Bank1, Iqgap1, A630001G21Rik, 2610005L07Rik, Hspa8, Hnrnph1, Lsp1,
Mef2c, Ep300, Srsf2, Cd22, Ivns1abp, Man1a2, Clk4, Stk38, Slc4a7, Ash1l, Kansl1, Prkcd, Alas2, Fubp1, Ero1b, Srsf7, Rock1, Gatad2b, Lyz2, Supt20, Med13, Tmem87a, Malat1, Hbb-bt, Cul3,
Cd72, Ankrd44, D230041D01Rik, Ddhd1, Grap2, Nup160, Hnrnph3, Dctn5, Strbp, Ralgps2, Agfg1, Zfp873, Cyb561a3, Chst3, Slc25a51, Fndc9, Kcmf1, Dcaf12, Add1, Rgs2
